# BRD-K37687095_AZD-8330_A549_24_h_0.37_um

Organism: Homo sapiens
Source: Harmonizome dataset LINCS L1000 CMAP Signatures of Differentially Expressed Genes for Small Molecules
Set type: small molecule perturbation
Association: gene-small molecule associations by differential expression of gene following small molecule perturbation
Measurement: gene expression by L1000 assay

Increased expression (125):
1060P11.3, AAMDC, ABAT, ABLIM1, ACKR3, AHCYL2, AKR1C1, AKR1C2, AKR1C3, ASS1, ATF3, ATP9A, BCL3, BTG1, BTG2, CA12, CFB, CFD, COL1A1, COL5A1, CRIP1, CRYAB, CTTN, CX3CL1, CYFIP2,
CYP4B1, DAB2, DDAH2, DEPP1, DNAJB2, DSP, DUSP1, EFHD1, EFNA1, EGFL6, F11R, FOLR1, FOXO1, FOXO4, GADD45B, GATA3, GDPD5, GLUL, GSN, HLA-B, HMOX1, HOXA5, IL32, IRF6, ITGA5,
KIFAP3, KLF6, KRT14, KRT5, LAMA3, LOX, LTBP1, LTBP2, MAF, MAP7, MAPKAPK2, MATN2, MFAP5, MT1M, MT1X, MYLK, NAT1, NDRG1, NEDD9, NR3C1, NREP, OSR2, PALLD, PCSK5, PDCD4,
PDGFD, PHYH, PIEZO2, PIK3IP1, PLEKHB1, POSTN, PSD3, PXDN, PYCARD, RAB11FIP1, RAB40B, RASSF2, RCAN1, RETREG1, RUNX1, SELENBP1, SELENOP, SERPINE1, SFXN3, SIK1, SNAI2, SOD2, SOX4, SPOCK2, SPON2,
ST6GALNAC2, STAT3, SULT1A1, SULT1A2, SYBU, SYNGR3, SYNM, SYNPO, TAGLN2, TBXA2R, TMT1A, TPM2, TRIM29, TSKU, TTC3, TTC39A, TXNIP, VAMP8, VAT1, VAV3, VTCN1, WDTC1, WFDC1, YPEL5, ZFP36

Decreased expression (116):
ANP32E ANXA1 ARHGAP29 ASRGL1 AURKA BIRC5 BRCA1 C7 CCL19 CCNA2 CCND1 CD1E CDC25A CDC6 CDH3 CDK1 CEACAM1 CENPA CRISP3 CTNNAL1 CXCL1 DDX11 DKK1 DLK1 DTL
DUSP4 DUSP6 ECT2 ENC1 EPHA2 EREG ESPL1 ETV1 ETV5 EXO1 FCN1 FEN1 FGF13 FGL2 FKBP11 FOSL1 GALNT6 GDF15 GINS2 GNG11 GSAP H2AX HJURP ID1 IER3
IER5 IGFBP4 KIF18B KLK11 LDB2 MARCKS MCM10 MCM3 MCM4 MCM5 MLPH MMP9 MRPS2 NAV3 NETO2 NOC3L NPTX1 NRGN NRN1 NT5E NTS ODC1 PAEP PFKM PHGDH
PHLDA1 PHLDA2 PITPNC1 PKIA PLK1 PLK2 POLE2 POLR3K PRIM1 PRSS2 PRSS3 PTPN12 RAD51C RAP1GAP RFC3 RGS2 RHOBTB3 RPIA RRM2 RRP15 SPC25 SPRY2 SPRY4 SRM SRSF7
ST3GAL5 STEAP1 STX1A SUV39H1 TCF4 TFF3 TFPI2 TMEM158 TROAP TSPAN4 TSPAN5 TSPAN8 UBE2C UBE2S YKT6 ZWINT
